Organism: Homo sapiens
Source: Harmonizome dataset Carcinogenome Chemical Perturbation Carcinogenicity Signatures
Set type: small molecule perturbation
Association: gene-small molecule perturbation associations by differential expression of gene following small molecule perturbation
Measurement: gene expression by L1000 assay

Increased expression (13):
- HERC6 (HECT and RLD domain containing E3 ubiquitin protein ligase family member 6)
- CHMP6 (charged multivesicular body protein 6)
- INPP4B (inositol polyphosphate-4-phosphatase type II B)
- CHN1 (chimerin 1)
- MLLT11 (MLLT11 transcription factor 7 cofactor)
- TBP (TATA-box binding protein)
- GPER1 (G protein-coupled estrogen receptor 1)
- STIMATE (STIM activating enhancer)
- MYLK (myosin light chain kinase)
- NOSIP (nitric oxide synthase interacting protein)
- PLSCR3 (phospholipid scramblase 3)
- PPARG (peroxisome proliferator activated receptor gamma)
- HSPA1A (heat shock protein family A (Hsp70) member 1A)

Decreased expression (23):
- ZNF586 (zinc finger protein 586)
- CNDP2 (carnosine dipeptidase 2)
- PPP2R3C (protein phosphatase 2 regulatory subunit B''gamma)
- LDHD (lactate dehydrogenase D)
- OXA1L (OXA1L mitochondrial inner membrane insertase)
- SLC35F2 (solute carrier family 35 member F2)
- GNAS (GNAS complex locus)
- CCNB1 (cyclin B1)
- HEATR1 (HEAT repeat containing 1)
- SLC7A5 (solute carrier family 7 member 5)
- NRIP1 (nuclear receptor interacting protein 1)
- CCDC86 (coiled-coil domain containing 86)
- GRWD1 (glutamate rich WD repeat containing 1)
- MTERF3 (mitochondrial transcription termination factor 3)
- ARHGDIB (Rho GDP dissociation inhibitor beta)
- RALA (RAS like proto-oncogene A)
- CCNB2 (cyclin B2)
- UGT8 (UDP glycosyltransferase 8)
- EID1 (EP300 interacting inhibitor of differentiation 1)
- SPTBN5 (spectrin beta, non-erythrocytic 5)
- RHBDF1 (rhomboid 5 homolog 1)
- IARS2 (isoleucyl-tRNA synthetase 2, mitochondrial)
- PCNA (proliferating cell nuclear antigen)

Gene list: CRCGN014_HEPG2_3H:O04
dehydroepiandrosterone 40.0 um perturbation at 3 h in HEPG2 (Carcinogenome)
